# BRD-A95445494_-666_HEPG2_6.0_h_10.0_um

Organism: Homo sapiens
Source: Harmonizome dataset LINCS L1000 CMAP Signatures of Differentially Expressed Genes for Small Molecules
Set type: small molecule perturbation
Association: gene-small molecule associations by differential expression of gene following small molecule perturbation
Measurement: gene expression by L1000 assay

Increased expression (38):
- ADO (2-aminoethanethiol dioxygenase)
- ALDH1A3 (aldehyde dehydrogenase 1 family member A3)
- CAST (calpastatin)
- CCL2 (C-C motif chemokine ligand 2)
- CD52 (CD52 molecule)
- CD59 (CD59 molecule (CD59 blood group))
- CHMP4A (charged multivesicular body protein 4A)
- CKB (creatine kinase B)
- CNN3 (calponin 3)
- COL1A2 (collagen type I alpha 2 chain)
- COL6A2 (collagen type VI alpha 2 chain)
- DCN (decorin)
- EML3 (EMAP like 3)
- FGR (FGR proto-oncogene, Src family tyrosine kinase)
- HOXA5 (homeobox A5)
- HOXB2 (homeobox B2)
- HOXB6 (homeobox B6)
- KIT (KIT proto-oncogene, receptor tyrosine kinase)
- KLK5 (kallikrein related peptidase 5)
- LAPTM4B (lysosomal protein transmembrane 4 beta)
- LTF (lactotransferrin)
- MCOLN1 (mucolipin TRP cation channel 1)
- MLPH (melanophilin)
- NEFH (neurofilament heavy chain)
- NNT (nicotinamide nucleotide transhydrogenase)
- PACSIN2 (protein kinase C and casein kinase substrate in neurons 2)
- PRF1 (perforin 1)
- REC8 (REC8 meiotic cohesin complex component)
- RHOA (ras homolog family member A)
- S100A10 (S100 calcium binding protein A10)
- SLC11A2 (solute carrier family 11 member 2)
- SLC16A6 (solute carrier family 16 member 6)
- ST6GALNAC2 (ST6 N-acetylgalactosaminide alpha-2,6-sialyltransferase 2)
- TAGLN2 (transgelin 2)
- TKTL1 (transketolase like 1)
- TNFSF10 (TNF superfamily member 10)
- TPD52 (tumor protein D52)
- VTCN1 (V-set domain containing T cell activation inhibitor 1)

Decreased expression (60):
- KIF5C (kinesin family member 5C)
- CD93 (CD93 molecule)
- MAGT1 (magnesium transporter 1)
- FERMT2 (FERM domain containing kindlin 2)
- INSR (insulin receptor)
- SERPINA1 (serpin family A member 1)
- LMO2 (LIM domain only 2)
- CYP3A5 (cytochrome P450 family 3 subfamily A member 5)
- SLC30A1 (solute carrier family 30 member 1)
- ALCAM (activated leukocyte cell adhesion molecule)
- CEACAM5 (CEA cell adhesion molecule 5)
- FKSG49 (hepatocellular carcinoma-associated antigen HCA25b)
- CXCL14 (C-X-C motif chemokine ligand 14)
- RPS11 (ribosomal protein S11)
- CLU (clusterin)
- MEF2C (myocyte enhancer factor 2C)
- AXL (AXL receptor tyrosine kinase)
- CCN2 (cellular communication network factor 2)
- VDAC1 (voltage dependent anion channel 1)
- RPL27A (ribosomal protein L27a)
- CCND1 (cyclin D1)
- MZT2B (mitotic spindle organizing protein 2B)
- KLF4 (KLF transcription factor 4)
- ATP6V0E1 (ATPase H+ transporting V0 subunit e1)
- PEBP1 (phosphatidylethanolamine binding protein 1)
- LSM5 (LSM5 homolog, U6 small nuclear RNA and mRNA degradation associated)
- BCL6 (BCL6 transcription repressor)
- RPL37A (ribosomal protein L37a)
- ZW10 (zw10 kinetochore protein)
- PODXL (podocalyxin like)
- TXN (thioredoxin)
- DKK3 (dickkopf Wnt signaling pathway inhibitor 3)
- NTRK2 (neurotrophic receptor tyrosine kinase 2)
- SPARC (secreted protein acidic and cysteine rich)
- CXCL12 (C-X-C motif chemokine ligand 12)
- CIAPIN1 (cytokine induced apoptosis inhibitor 1)
- ESR1 (estrogen receptor 1)
- WFDC1 (WAP four-disulfide core domain 1)
- RGS5 (regulator of G protein signaling 5)
- BLNK (B cell linker)
- STOM (stomatin)
- BHLHE41 (basic helix-loop-helix family member e41)
- ZNF721 (zinc finger protein 721)
- ACKR3 (atypical chemokine receptor 3)
- LAMP5 (lysosome associated membrane protein 5)
- IFIT1 (interferon induced protein with tetratricopeptide repeats 1)
- LXN (latexin)
- AREG (amphiregulin)
- NEBL (nebulette)
- STC1 (stanniocalcin 1)
- TMEM47 (transmembrane protein 47)
- TBC1D9B (TBC1 domain family member 9B)
- MYH11 (myosin heavy chain 11)
- ADIRF (adipogenesis regulatory factor)
- 1060P11.3
- RPL38 (ribosomal protein L38)
- TCF4 (transcription factor 4)
- TFF1 (trefoil factor 1)
- F2RL1 (F2R like trypsin receptor 1)
- FAM107A (family with sequence similarity 107 member A)
